Gene list: Leflunomide-30 mg/kg in Corn Oil-Rat-Kidney-3d
Species: Rattus norvegicus
Database: Enrichr library DrugMatrix
Set type: genes differentially expressed in rat or human cells and tissues after a compound
Resource: https://ntp.niehs.nih.gov/drugmatrix/

Up-regulated or higher (283):
Abca2, Acss2, Acta2, Acyp1, Adi1, Auh, Ahcy, Ak4, Akr1b1, Akr7a3, Aldh6a1, Anapc5, Ankrd13c, Ankrd37, Anp32e, Anxa1, Araf, Arf4, Arfgap3, Arl2bp, Arl8b, Atp1b1, Atp5f1a, Atp5f1c, Atp5f1d,
Atp5mc1, Atp5mf, Atp5pb, Atp6v1f, Bbs2, Btbd1, Btf3, C1qbp, Calm2, Cd63, Cdc42, Cdc50a, Cdh1, Cdk1, Cdo1, Cela1, Chchd3, Chd1l, Chmp5, Chmp6, Chpt1, Ciao2b, Cipc, Cldn3, Cldnd1,
Cltc, Cops9, Cpeb4, Cr1l, Creld2, Cryab, Crym, Cryz, Cs, Cth, Ctsh, Ctsl, Cubn, Cyp4a8, Dcn, Decr1, Derl1, Dnaja2, Dnajc8, Dnajc9, Dusp7, Dynll1, Dzip3, Egf, Eif2b4,
Eif4a1, Eif5, Emc3, Enpep, Eps8, Esd, Etnk1, Fhl1, Fkbp5, Fth1, Fundc1, Fxyd2, Gamt, Gbe1, Gchfr, Gclm, Glul, Golga7, Grpel1, Gsta2, Gstp1, H1f0, Hcfc1r1, Hdip1, HIAT1,
Hibadh, Hif1a, Hmgn1, Hnrnpf, Hspa8, Hspb6, Ibsp, Idh3g, Ifngr1, Immt, Inmt, Itm2c, Itprid2, Kdelr2, Khdc4, Klf9, Lage3, Lamtor2, Laptm4b, Ldha, LOC103690178, LOC685548, LOC690109, Maged2, Manf,
Mccc1, Mdh1, Mdh2, Mgp, Mpc1, Mrpl17, Mrpl43, Mrpl53, Mrps30, Mrps35, Mrps7, Mtch2, Ndfip1, Ndufa3, Ndufa5, Ndufb5, Ndufb8, Ndufs2, Ndufs6, Ndufv2, Nedd4l, Nek9, Nfib, Nifk, Nme2,
Nptn, Odc1, Osgin1, Pabir1, Paics, Park7, Pcbp1, Pccb, Pck1, Pdk2, Per1, Pgcka1, Plod2, Plpbp, Pnpla2, Polr2g, Ppp1cb, Ppp1r1a, Ppp1r1b, Ppp2cb, Prdx1, Prdx2, Prkar1a, Psma2, Psma4,
Psma6, Psmb4, Psmb7, Psmc1, Psmd6, Psme1, Pttg1ip, Pxmp2, Rab5if, Rapgef5, Rbbp7, Rbis, Rbm18, Rbm25, Rbm3, Rbp1, Rfk, RGD1561181, RGD1563521, RGD1565157, Rin2, Rnasek, Rnf128, Rnf19a, Rnls,
Rpl29, Rpl32, Rpl35a, Rpl6, Rpp14, Rps10, Rps11, Rps17, Rps20, Rps5, Rps7-ps20, Rps8, Rraga, S100a16, Scn1b, Sdcbp, Selenof, Selenow, Serbp1, Slc30a9, Slc38a3, Smim26, Snrpel1, Son, Sorbs1,
Spp1, Spsb1, Ssb, Stard7, Stradb, Sub1, Sult1c2a, Sypl1, Tagln, Tbca, Tceal8, Tgoln2, Thap4, Timm10, Timm23, Timm8a1, Tm9sf2, Tmbim6, Tmed9, Tmem176a, Tmem252, Tmem50a, Tnfrsf12a, Tob2, Tpm2,
Tpt1, Trak1, Trap1, Trappc2, Trappc6a, Tsc22d3, Tsen34, Tspan12, Tspan3, Tuba1b, Uba2, Ubl3, Ugdh, Umod, Uqcrc2, Uqcrh, Urod, Use1, Usp2, Vdac2, Vegfa, Vim, Vps29, Washc3, Wls,
Xpo1, Xylb, Yipf5, Ywhae, Ywhah, Zc3h15-ps3, Zfand6, Zfp746

Down-regulated or lower (317):
Aadat, Abhd14b, Acaa1b, Acad8, Acy1, Add3, Adora3, Adss2, Agxt2, Akr1a1, Alas2, Alb, Amfr, Ankrd46, Anp32a, Apcs, Apoc1, Aspa, Atp5mc3, Atp6v0e2, Atp6v1a, Atp6v1c1, Baat, Babam1, Banf1,
Bdh2, Bend5, Bex3, Bmal1, Brox, Bsg, Btbd2, Btg2, C17h6orf62-ps1, C18h18orf32, Calb1, Calm3, Calml4, Cbs, Ccl2, Cd302, Cd74, Cept1, Ces1c, Churc1, Ciapin1, Cisd1, Cisd3, Clpx, Cmbl,
Cmpk1, Cndp1, Col4a5, Comt, Coprs, Copz1, Cotl1, Cpped1, Crat, Crtap, Ctdsp1, Cx3cl1, Cxcl12, Cyb5a, Cyp2e1, Dapk1, Dcxr, Ddc, Defb1, Dgkg, Dio1, Dmac1, Dnajc15, Dpp4, Dpp7,
Dram2, Dstn, Dus1l, Dusp2, Dusp3, Eci3, Edf1, Eef1b2, Eef1e1, Eef2, Egln1, Ehd1, Eif2s1, Eif4g2, Eif5b-ps1, Epcam, Ephx2, Espn, Ezr, Faap24, Fabp1, Fahd1, Fam98a, Farsb, Fbp1,
Fbxw5, Fhl2, Fn3k, Folr1, Fos, Furin, G0s2, G3bp2, G6pc1, Gadd45a, Gal, Gatm, Gc, Gclc, Get4, Gfm1, Ggh, Gk, Glb1, Gldc, Glmp, Glod5, Golga5, Gpx3, Grhpr,
Gsta3, Gstt3, Guk1, Haao, Hacl1, Hadhb, Hao2, Hexa, Hint3, Hmga2, Hp, Hpn, Hrg, Hspe1, Htra1, Iah1, Id3, Igfbp5, Igsf11, Inhbe, Ip6k1, Jagn1, Jun, Kcna2, Kdelr1,
Khk, Kiaa1191, Pnp, Kti12, Lactb2, Lamtor3, Ldhd, Lgals8, LOC302085, Lrpap1, Ltap1, Macrod1, Mag, Manbal, Map4k3, Mbd3, Mcrip2, Med25, Mgat3, Mgst1, Micos10, Mpst, Mrfap1, Mrpl15, Mrpl41,
Mrps5, Msmo1, Msrb1, Napg, Ndrg1, Ndufaf8, Nedd4, Net1, Nit1, Nlgn2, Nnt, Nomo1, Npc2, Nptxr, Nrep, Nubp1, Nudt16l1, Nudt7, Oxa1l, P4hb, Pah, Pbld1, Pdia3, Pdzd11, Pecr,
Perp, Pgap6, Pgk1, Pgrmc1, Pkig, Pklr, Plac8, Plau, Pllp, Podxl, Polr2c, Popdc2, Ppfibp1, Prelid1, Prmt2ip, Prodh2, Prph, Prpsap2, Prss8, Prxl2b, Psmb3, Psph, Ptcd3, PTHR1, Puf60,
Rab11a, Rab6a, Ranbp1, Rbm8a, Rbpms2, Ren, Retsat, Rhcg, Rnf10, Rnpep, Rpl10, Rpl10a, Rpl12, Rpl39, Rps15, Rps19, Rps6, Rpsa, RT1-Da, Rtl8a, Samm50, Sars1, Sat2, Scn4a, Scnm1,
Sdhb, Sdhd, Sec11a, Sec11c, Sec24b, Selenbp1, Selenop, Serpina3c, Sert1, Sertad1, Slc16a1, Slc19a1, Slc22a1, Slc22a12, Slc22a18, Slc22a2, Slc25a30, Slc27a2, Slc2a5, Slc38a2, Slc3a1, Slc6a18, Slc7a12, Slpi, Smagp,
Snapin, Sparc, Spp2, Sptbn1, Stmp1, Stt3b, Sult1e1, Sumo3, Synj1, Tacr1, Taldo1, Tatdn2, Tcea3, Tcp1, Tff3, Tfrc, Tgm2, Thada, Thnsl2, Timm17a, Tln1, Tmlhe, Tmpo, Tollip, Tpcn1,
Tprg1l, Trappc1, Trappc2l, Trim35, Tsc22d1, Tst, Tubb4b, Txn1, Txnip, Ube2f, Ubqln4, Upb1, Uso1, Vdac3, Vkorc1, Wdr83os, Ybx3
